Organism: Homo sapiens
Source: Enrichr library LINCS L1000 Chem Pert
Set type: genes differentially expressed after treatment with a drug or compound
Resource: https://clue.io/

Up-regulated or higher (55):
AASS ABCA4 ADCY2 APOC4 ARHGAP35 ATOSB BCL2 BIRC2 BRAP BZW1 C19orf53 CCDC198 CEP164 CEP76 CFP CLCNKB COLGALT2 CPD DCK DR1 DSP ELK4 ERAL1 FAIM FGA
FLJ42627 GADD45B GHR GRN GTF2H3 GUF1 H2AC4 HDC IFT122 KLHL20 NR0B1 NR0B2 NRG1 PAX4 PDGFRA PLCE1 PLPBP PPP1R17 PTN RFX5 SHTN1 SIRT3 STAT3 STIMATE TCP11L1
TDRD3 TLCD3A UTP25 ZC3H7B ZNF83

Down-regulated or lower (19):
AKIRIN2-AS1, AKR1A1, ATP8B4, CDKL5, DAXX, FN1, GINS2, GRK3, HNRNPH2, HROB, ITGB5, MVB12B, MYL9, PRUNE1, RFC2, ST7, TCF12, TFDP1, YRDC

Set: CPC013 MCF7 6H-BRD-A81530502-10.0
